CPC006 RKO 6H-ci 976-80.0
Homo sapiens, Enrichr library LINCS L1000 Chem Pert

Set type: genes differentially expressed after treatment with a drug or compound
Resource: https://clue.io/

Up-regulated or higher (105):
- MIA2 (MIA SH3 domain ER export factor 2)
- DTX2 (deltex E3 ubiquitin ligase 2)
- ALOX5AP (arachidonate 5-lipoxygenase activating protein)
- HNRNPA3 (heterogeneous nuclear ribonucleoprotein A3)
- PGAM1 (phosphoglycerate mutase 1)
- TM4SF1 (transmembrane 4 L six family member 1)
- IGHMBP2 (immunoglobulin mu DNA binding protein 2)
- POU5F1P4 (POU class 5 homeobox 1 pseudogene 4)
- PRKCI (protein kinase C iota)
- LRPAP1 (LDL receptor related protein associated protein 1)
- KLHDC8A (kelch domain containing 8A)
- ZNF821 (zinc finger protein 821)
- ZNF83 (zinc finger protein 83)
- MEIS3P1 (Meis homeobox 3 pseudogene 1)
- DTNA (dystrobrevin alpha)
- OR10J1 (olfactory receptor family 10 subfamily J member 1)
- DCAF11 (DDB1 and CUL4 associated factor 11)
- COPS7B (COP9 signalosome subunit 7B)
- HAVCR1 (hepatitis A virus cellular receptor 1)
- SULT1E1 (sulfotransferase family 1E member 1)
- KIRREL1 (kirre like nephrin family adhesion molecule 1)
- IL22RA1 (interleukin 22 receptor subunit alpha 1)
- PLXNB2 (plexin B2)
- NRF1 (nuclear respiratory factor 1)
- COX7B (cytochrome c oxidase subunit 7B)
- APOOL (apolipoprotein O like)
- SLCO5A1 (solute carrier organic anion transporter family member 5A1)
- PPP1R14B (protein phosphatase 1 regulatory inhibitor subunit 14B)
- WASHC3 (WASH complex subunit 3)
- CTSL (cathepsin L)
- COX7A2 (cytochrome c oxidase subunit 7A2)
- ATXN10 (ataxin 10)
- RREB1 (ras responsive element binding protein 1)
- DLEC1 (DLEC1 cilia and flagella associated protein)
- LMF2 (lipase maturation factor 2)
- NQO2 (N-ribosyldihydronicotinamide:quinone dehydrogenase 2)
- CWH43 (cell wall biogenesis 43 C-terminal homolog)
- AKAP13 (A-kinase anchoring protein 13)
- WNT7A (Wnt family member 7A)
- HUNK (hormonally up-regulated Neu-associated kinase)
- TBC1D1 (TBC1 domain family member 1)
- BCAR3 (BCAR3 adaptor protein, NSP family member)
- ZNF492 (zinc finger protein 492)
- KDM3A (lysine demethylase 3A)
- RPA1 (replication protein A1)
- PKLR (pyruvate kinase L/R)
- BMP3 (bone morphogenetic protein 3)
- FANCI (FA complementation group I)
- LPCAT4 (lysophosphatidylcholine acyltransferase 4)
- COL10A1 (collagen type X alpha 1 chain)
- COL1A2 (collagen type I alpha 2 chain)
- USP6NL (USP6 N-terminal like)
- MTMR7 (myotubularin related protein 7)
- IL17RC (interleukin 17 receptor C)
- PTMA (prothymosin alpha)
- APBA1 (amyloid beta precursor protein binding family A member 1)
- HTR5A (5-hydroxytryptamine receptor 5A)
- KRT5 (keratin 5)
- NPEPL1 (aminopeptidase like 1)
- PUS7L (pseudouridine synthase 7 like)
- REEP4 (receptor accessory protein 4)
- NCR3 (natural cytotoxicity triggering receptor 3)
- WSB2 (WD repeat and SOCS box containing 2)
- PRR14 (proline rich 14)
- UBE3C (ubiquitin protein ligase E3C)
- FASTKD5 (FASTK mitochondrial RNA regulator 5)
- PYGL (glycogen phosphorylase L)
- ING1 (inhibitor of growth family member 1)
- NBR1 (NBR1 autophagy cargo receptor)
- IDH1 (isocitrate dehydrogenase (NADP(+)) 1)
- MT1G (metallothionein 1G)
- SPR (sepiapterin reductase)
- CAD (carbamoyl-phosphate synthetase 2, aspartate transcarbamylase, and dihydroorotase)
- ARHGAP12 (Rho GTPase activating protein 12)
- IL16 (interleukin 16)
- NRTN (neurturin)
- VEGFA (vascular endothelial growth factor A)
- KIF15 (kinesin family member 15)
- INF2 (inverted formin 2)
- ZNF148 (zinc finger protein 148)
- P2RY2 (purinergic receptor P2Y2)
- AGR2 (anterior gradient 2, protein disulphide isomerase family member)
- PGM5 (phosphoglucomutase 5)
- LDB3 (LIM domain binding 3)
- HBB (hemoglobin subunit beta)
- EDEM1 (ER degradation enhancing alpha-mannosidase like protein 1)
- PRNP (prion protein (Kanno blood group))
- ENSA (endosulfine alpha)
- CAPRIN1 (cell cycle associated protein 1)
- KRT31 (keratin 31)
- IGHM (immunoglobulin heavy constant mu)
- KDM5B (lysine demethylase 5B)
- BLTP1 (bridge-like lipid transfer protein family member 1)
- MAP2K2 (mitogen-activated protein kinase kinase 2)
- ATP2B1 (ATPase plasma membrane Ca2+ transporting 1)
- RPS6KB1 (ribosomal protein S6 kinase B1)
- KIAA0509
- JUN (Jun proto-oncogene, AP-1 transcription factor subunit)
- DYRK1B (dual specificity tyrosine phosphorylation regulated kinase 1B)
- RTN3 (reticulon 3)
- PPIE (peptidylprolyl isomerase E)
- DICER1 (dicer 1, ribonuclease III)
- GATD3 (glutamine amidotransferase class 1 domain containing 3)
- NR4A3 (nuclear receptor subfamily 4 group A member 3)
- PARM1 (prostate androgen-regulated mucin-like protein 1)

Down-regulated or lower (56):
ATRX, HLTF, CAMKK2, HDLBP, PTPN6, CPNE6, GSTM1, HTRA1, DDX10, DSG2, PUM2, HEMK1, PRDM16, ATP2B2, C6orf62, DNAJC4, STX1A, HEY1, HRH3, ARHGAP25, IGF2BP2, MTHFD2, FAM149B1, CA9, CROCC,
DKC1, EPHA3, ARHGAP35, BIRC5, HNRNPR, ADCK2, NCAPD2, DNAI2, APOC4, HSD17B12, CDC40, DHRS2, BIN1, SLC27A3, HNRNPU, ASGR2, BIRC7, ATG12, GRID2, H2AC11, CDC45, ACO2, TIMM9, DPY19L2P2, DDX17,
HEBP1, CARTPT, CEP83, PSMC6, CIB2, KNOP1
